Gene set: CPC016 MCF7 24H-wiskostatin-10.0
Species: Homo sapiens
Database: Enrichr library LINCS L1000 Chem Pert
Set type: genes differentially expressed after treatment with a drug or compound
Resource: https://clue.io/

Up-regulated or higher (39):
CBFA2T2, CIB2, DSG2, IDUA, CCL19, DYNC2H1, HLTF, NR0B2, HTR5A, TNFAIP8, AOAH, NAXD, CLCN7, HLF, DKFZP434A062, GLRA3, CHRDL1, TMEM230, GGCX, RTN3, CDC20, ALPG, BAZ2A, STK10, APMAP,
C1QB, KARS1, ARHGAP28, BATF, CORO1A, NOTCH1, HLA-DRA, ITGA4, ATN1, GYS1, TAX1BP1, CA12, GMNN, PTK2B

Down-regulated or lower (19):
CCDC59, ERAP1, TRMT5, ASCC3, CLCNKB, NRTN, CPN2, PMS2P3, BMP10, TFDP1, COPS8, C1orf35, C11orf71, ARHGDIB, PRCP, GREM2, RAB31, DSC3, NRSN2
